Gene list: LJP006 HME1 3H-XMD-1150-10
Species: Homo sapiens
Database: Enrichr library LINCS L1000 Chem Pert
Set type: genes differentially expressed after treatment with a drug or compound
Resource: https://clue.io/

Up-regulated or higher (71):
MAGEA3, TUBB2A, CTSK, ALDH2, FOXF1, BHLHE40, KLF4, SERPINA3, ICAM1, MGP, INSIG1, ARL3, ZSCAN18, GEM, EGR1, H2AC6, TSPAN13, TRPS1, IGFBP5, PRKAR2B, ATF3, H2BC8, JUND, CKB, HEXIM1,
AGR2, TM7SF2, SIK1, LEF1, EZR, SEMA3C, EGR3, BANK1, KLHL21, CEMIP2, TFRC, RUBCNL, SLC19A2, H1-2, KLF10, ATP1B1, NR2F2, CDKN1C, NR4A1, IGHM, ASCL1, IL6ST, TUBA1A, MOXD1, EFNB2,
PEG10, FOSB, TXNIP, KIF2C, MATN2, TOB1, MAGEA6, SCNN1A, NR4A3, SSBP2, SLC12A2, SERPINA5, PMAIP1, MMP12, HSPA1A, CDKN1A, H2BC21, ZNF331, DNAJB1, NR4A2, NLRP2

Down-regulated or lower (37):
- GTPBP8 (GTP binding protein 8)
- IL1RN (interleukin 1 receptor antagonist)
- MPO (myeloperoxidase)
- ALOX5AP (arachidonate 5-lipoxygenase activating protein)
- SPP1 (secreted phosphoprotein 1)
- S100A12 (S100 calcium binding protein A12)
- IL1B (interleukin 1 beta)
- TLR4 (toll like receptor 4)
- ANPEP (alanyl aminopeptidase, membrane)
- ZNF146 (zinc finger protein 146)
- KLHL9 (kelch like family member 9)
- SERPINB2 (serpin family B member 2)
- PRKCH (protein kinase C eta)
- JMJD6 (jumonji domain containing 6, arginine demethylase and lysine hydroxylase)
- SIRPA (signal regulatory protein alpha)
- AURKA (aurora kinase A)
- TNIP1 (TNFAIP3 interacting protein 1)
- KCNJ15 (potassium inwardly rectifying channel subfamily J member 15)
- NUP62 (nucleoporin 62)
- CSTA (cystatin A)
- SLC7A1 (solute carrier family 7 member 1)
- ELANE (elastase, neutrophil expressed)
- S100A9 (S100 calcium binding protein A9)
- SUV39H1 (SUV39H1 histone lysine methyltransferase)
- KANK1 (KN motif and ankyrin repeat domains 1)
- POLR2I (RNA polymerase II subunit I)
- SCG5 (secretogranin V)
- SLC16A3 (solute carrier family 16 member 3)
- BEX1 (brain expressed X-linked 1)
- KRT7 (keratin 7)
- NUAK1 (NUAK family kinase 1)
- TNFAIP6 (TNF alpha induced protein 6)
- ADRB2 (adrenoceptor beta 2)
- S100A8 (S100 calcium binding protein A8)
- HBB (hemoglobin subunit beta)
- HMGA2 (high mobility group AT-hook 2)
- MET (MET proto-oncogene, receptor tyrosine kinase)
